Organism: Homo sapiens
Source: CM4AI KOLF21J CRISPRi Gene Perturbation Atlas, Harmonizome

Up-regulated genes (249):
TMEM89, MYEOV, DNAAF8, PRSS41, WEE1, TLR2, GCAT, DDB2, IL2RB, PLA2G4E, CSNK1G3, CSH2, ALB, MYOM3, PDCD1, UBXN8, ABCA2, P2RX3, TRIM29, KCTD4, CIMAP1B, ACSL5, PRM1, PTH1R, HTD2,
LRRC61, CPLX1, ZPBP, GMDS, S100B, MAGED4, ERVFRD-1, SCG2, POTEI, HPX, ATXN7L2, ARRDC2, PSD4, VAV1, SPIDR, HAPLN2, MDFIC2, NAA15, SMPD3, WNK4, KCNK3, ALKAL1, MYOZ2, RAET1E, IL21R,
H2BK1, DIO1, CX3CR1, TNFRSF6B, PCDHGB2, POLR2G, CACNG1, DEF8, CTSO, CD70, DYDC1, CTSF, HGFAC, ASB9, DQX1, CSF3R, PSG3, NANOS3, IFITM10, FETUB, SMU1, ZNF708, MANSC4, PNMA5, TNFRSF19,
CDKN2A, RTN4IP1, WDR87, VWA7, TMEM18, ACP1, NRGN, MC1R, ANGPTL3, SRRM2, TBC1D21, METTL4, CRB1, OR10A4, GGH, CFAP107, GALNT13, H2BC9, HCFC1R1, C1QL2, TRIM50, CD48, RASSF6, CYP2S1, DNAAF10,
TNFSF10, H2BC3, BEST3, ZNF703, SESN1, CYP4B1, TDRD1, SFTPB, TMEM151A, FUT5, CIBAR2, NIP7, GHR, GFOD2, GRM6, HKDC1, CFAP74, ZNF835, GPR26, SCGB3A1, HIC1, CXCL13, LIG3, CEP135, GDF6,
TPTE, INSM2, BMX, OLFML3, SELPLG, ACTL8, GP1BA, COX6A2, PTK6, RAD51AP2, MYO7A, SLC35D3, CDHR4, SLITRK1, APOH, NCK1, CCDC163, KIF13B, TMEM179, ARG1, MAP3K7CL, GEMIN2, OR52N2, GK3, NTRK1,
THRSP, PTGFR, LPXN, RNF17, PRAP1, DYRK1A, KASH5, CPB2, DRD2, FAM229A, ARID1A, NPPA, MLANA, SERPINA5, SPAM1, UPP1, SLIT2, WNT8B, CYP3A43, SDSL, KCTD8, STC1, CGB7, OR2A25, GNG13,
GJA4, TAF7L, FGF18, SSX1, DRC5, OR52N5, HBZ, CMTM5, CD5L, FOXO3B, GPRC5A, EBF2, FNDC1, OOSP3, ATP6V1G2, NLRP6, CTRL, PRPF39, PNLIPRP1, RGS4, NOG, PRODH2, GNAT3, GON4L, GJA5,
POLH, PCDHB9, MPP4, TRPA1, TMEM221, NAT2, HTR1B, THEM5, RNF39, CSF1R, SLC6A3, ALG5, RSAD2, SAMD5, LCN15, ERMAP, AKAP10, PDZD9, C19orf67, ENPP6, CCDC83, PIP, EPN3, MT3, CFP,
PHOX2A, GATA5, IL9R, OR2B6, ADAM21, SHD, MIA, CD300LG, RARB, SAMD7, SLC9A3, OR5V1, SAMD11, HP, TTK, LAMP3, NMUR1, GNA15, CELF3, CLRN1, EZHIP, C9orf152, BPIFC, TRPC5OS

Silenced gene: DAGLA
